Organism: Homo sapiens
Source: CM4AI KOLF21J CRISPRi Gene Perturbation Atlas, Harmonizome

Up-regulated genes (280):
ABCG5, ABI2, ACAA1, ACADL, ACE2, ACKR1, ACTL10, ADA, ADGRF3, ADORA1, AHCYL2, AIFM3, ALDH3A1, ALG10B, ANKRD30B, ANKRD33, ANO10, APC2, APOA1, AQP10, AREG, ARHGAP30, ARID4B, ASB10, ASCL3,
ATP5F1D, ATP5F1E, ATP6V0D2, B4GALT5, BACH2, BARHL1, BCO1, BORCS6, BTLA, C11orf42, C11orf91, C16orf54, C17orf100, C1GALT1C1L, C1orf105, C20orf204, C22orf42, C6orf132, CALHM3, CAMK2A, CASTOR2, CBLIF, CCDC83, CD19, CER1,
CFAP53, CLDN9, CLEC4G, CNTNAP4, COL20A1, CPO, CRB1, CRYGA, CRYGN, CSMD3, CSNK2A2IP, CYB561D1, DAO, DAPL1, DMBX1, DOK2, DRC8, DUSP8, EEF2K, EEIG2, ENY2, EOLA1, ERVV-2, ETV1, FADS6,
FAM222B, FASN, FBXO5, FBXO9, FCGR2A, FCRL5, FGFBP1, FGL1, FIBP, FLACC1, FXR1, FXYD3, GAB4, GABRG1, GARIN1A, GFY, GINS4, GOLGA6A, GOLGA6L4, GOLGA8H, GPHA2, GPR149, GPR33, GRHL3, GSC,
H2BC21, HADH, HES3, HLF, HMGB4, HMGN3, HRG, HSFX4, HSPB2, HUS1B, IER5L, IFITM10, IFT70B, IGFL2, IL40, IL9R, ISLR, ISLR2, ITIH2, ITIH5, KCNIP3, KCNK3, KLF4, KLHL1, LAIR1,
LAMB4, LARP1, LCP1, LCP2, LECT2, LGALS2, LMX1A, LRRC51, LRRC56, LYG2, MALT1, MAP1LC3C, MAPRE2, MCM7, MEIOB, MMP12, MMP19, MOS, MTMR10, MTPAP, MUC6, MYRIP, NACA2, NCAM1, NCF1,
NECAB3, NECTIN4, NME1, NOTUM, NPAS4, NPIPA1, NPIPA3, NPIPB7, NRROS, NTRK2, NUDT16L1, ODAPH, OPLAH, OR10A6, OR2AG1, OVOL3, P2RX3, P3H4, PADI1, PALB2, PAX5, PCDHA7, PCDHAC2, PCDHB14, PCDHGA12,
PCDHGA4, PCDHGB5, PCSK1, PDE11A, PDE6G, PEAK3, PKP1, PLXNB1, POM121L2, POU5F2, PRDM7, PTGDS, PTK6, PTPN20, RAMP3, RASA4, RASGRF2, RBM39, RBP5, RCAN3, REC114, REP15, RHCE, RHOJ, RHOV,
RNASEL, RNF224, ROBO4, ROM1, ROPN1, RPL5, RPS7, RPS8, RUFY2, SCIN, SEPTIN14, SERPINA5, SETD6, SFTPB, SFXN3, SH2B2, SHE, SHOX, SIAE, SLC13A5, SLC22A25, SLC37A2, SLC46A3, SLC5A8, SLC66A2,
SMC5, SMPX, SP7, SPACA9, SPAG8, SPATA31G1, SPEF2, SPMAP2L, SPRR2F, SRARP, SRPK3, SSX3, ST3GAL2, ST6GALNAC1, STKLD1, STUM, SYT5, TARS3, TBC1D3L, TCN1, TENT5D, TEX15, TEX38, TFRC, TGM7,
TIGIT, TM4SF20, TMEM86B, TMPRSS6, TNFSF13B, TOMM22, TPPP, TRIM3, TRIP12, TSSK6, TTC21A, TWIST1, TYR, UAP1L1, UCP3, UPK1A, UPK3BL2, UTS2B, VSTM2A, WDR64, WFDC6, WNT8B, YY2, ZDHHC11B, ZMYND15,
ZNF337, ZNF468, ZNF804A, ZNF84, ZPLD1

Silenced gene: PIK3IP1
